Organism: Homo sapiens
Source: Enrichr library LINCS L1000 Chem Pert
Set type: genes differentially expressed after treatment with a drug or compound
Resource: https://clue.io/

Up-regulated or higher (74):
ACADL, ACAT2, AKAP13, ALG6, APBB2, APEH, APMAP, ARPP19, ATG4A, ATP5PF, ATXN1, ATXN10, C19orf53, CCDC30, CCT8, CD24, CD320, CD40, CD80, CDC14B, CDKL3, CENPE, CEP76, CETN2, CLEC7A,
CUL9, DECR2, DMP1, DPM3, DPT, DTX3, EFCAB11, EIF5A, ENPP1, EPAS1, FTSJ1, GCLC, GNL3L, GPX3, H2BC8, HBB, HDGFL3, HLA-DRA, HNRNPH2, ISG20, ISYNA1, ITGB3, ITPKC, ITPR1, KCNK5,
KCTD5, LAMA4, NPAS1, NPR1, NPRL3, NR4A2, NRCAM, NUDT21, PPFIBP2, PPP1R12B, PRPF40A, PTMA, RENBP, RGS2, SOS2, ST8SIA3, TALDO1, TANC2, TCF3, TMEM161A, TMEM230, TSKU, WNT6, XBP1

Down-regulated or lower (40):
- ADAM28 (ADAM metallopeptidase domain 28)
- ALDH6A1 (aldehyde dehydrogenase 6 family member A1)
- APOE (apolipoprotein E)
- ASB8 (ankyrin repeat and SOCS box containing 8)
- ASGR2 (asialoglycoprotein receptor 2)
- C6orf62 (chromosome 6 open reading frame 62)
- CALM1 (calmodulin 1)
- CCND2 (cyclin D2)
- CELF2 (CUGBP Elav-like family member 2)
- COL2A1 (collagen type II alpha 1 chain)
- CR2 (complement C3d receptor 2)
- CYP1A2 (cytochrome P450 family 1 subfamily A member 2)
- DLX5 (distal-less homeobox 5)
- EIF1AX (eukaryotic translation initiation factor 1A X-linked)
- FAM131B (family with sequence similarity 131 member B)
- FUBP1 (far upstream element binding protein 1)
- GCAT (glycine C-acetyltransferase)
- GYPA (glycophorin A (MNS blood group))
- HOMER2 (homer scaffold protein 2)
- HSPG2 (heparan sulfate proteoglycan 2)
- HTR3A (5-hydroxytryptamine receptor 3A)
- IPPK (inositol-pentakisphosphate 2-kinase)
- JMJD6 (jumonji domain containing 6, arginine demethylase and lysine hydroxylase)
- KLHL27 (kelch like family member 27)
- NR3C1 (nuclear receptor subfamily 3 group C member 1)
- NR3C2 (nuclear receptor subfamily 3 group C member 2)
- NTRK2 (neurotrophic receptor tyrosine kinase 2)
- OSGIN1 (oxidative stress induced growth inhibitor 1)
- PHKG2 (phosphorylase kinase catalytic subunit gamma 2)
- PLA2G2E (phospholipase A2 group IIE)
- POU5F1P4 (POU class 5 homeobox 1 pseudogene 4)
- PPP2R5A (protein phosphatase 2 regulatory subunit B'alpha)
- PTK2B (protein tyrosine kinase 2 beta)
- RNMT (RNA guanine-7 methyltransferase)
- SLC37A4 (solute carrier family 37 member 4)
- SPATA2 (spermatogenesis associated 2)
- TMCO1 (transmembrane and coiled-coil domains 1)
- ZNF821 (zinc finger protein 821)
- ZNF83 (zinc finger protein 83)
- ZNF862 (zinc finger protein 862)

Gene list: CPC007 HA1E 24H-ncgc00012852-02-10.0
